Organism: Homo sapiens
Source: Harmonizome dataset Tahoe Therapeutics Tahoe 100M Perturbation Atlas
Set type: drug perturbation
Association: gene-drug perturbation associations by differential expression of gene following drug perturbation
Measurement: gene expression by RNA-seq

Increased expression (100):
ERO1A, GAPDH, HSP90AB1, FTL, HSPA5, GOLGA4, NDRG1, RORA, GBE1, CALR, NAMPT, KTN1, SPAG9, SEC31A, DSTN, PUM2, MYCBP2, SERPINE1, MKLN1, RTN4, COPA, ZNF292, HSP90B1, EEF1A1, RPL31,
CLTC, TRPS1, ANKRD12, NFKBIZ, RSF1, SYAP1, PCCA, DST, NBAS, CD55, ERRFI1, PLOD2, RAB7A, PTK2, RAP1B, RPS8, SEMA4B, WAC, COG5, AFDN, CANX, TXNRD1, RPS19, PGK1, SEC63,
GFPT1, ZC3H11A, PDIA3, RBM39, RPLP2, RICTOR, RPLP0, KANSL1, PITPNC1, MT2A, VIM, PAN3, MORF4L2, FNIP1, YWHAZ, SRP54, IGFBP3, ZCCHC7, BIRC6, RABGEF1, EIF1, NPM1, KMT2E, B2M, ELF3,
PDIA4, MED13L, CTNND1, UBE2B, MAML3, HSP90AA1, HM13, PPFIA1, AFTPH, HNRNPC, HILPDA, PTGES3, ANKRD11, RERE, RBPJ, ARHGAP5, NALF1, RPL11, SBF2, DDB1, DCBLD2, ACSL3, FNDC3B, RPL12, STC1

Decreased expression (79):
IMMP2L, EGFR, AGAP1, CFLAR, VMP1, FTH1, SLC38A1, PPP3CA, HNRNPH1, MYOF, KMT2C, ZC3HAV1, INHBA, ZBTB20, LIMCH1, PLCB1, RPS6, PDE8A, TMSB10, ACTG1, FN1, SEPTIN9, LMO7, RUNX1, STAT1,
NEDD4L, FLNB, HUWE1, HELZ, ANXA2, EEF2, TRIO, NCOR1, HMGA2, UBR5, CCNH, CCDC88A, IFIT2, MTREX, EXT1, PDE10A, SLTM, RPL35A, EPAS1, USP34, RNF213, TM9SF3, ZSWIM6, RPLP1, ENO1,
RACK1, JMJD1C, NAP1L1, NFIA, GNPDA1, TRAM1, EFNA5, HMGCS1, LRP1B, DSCAM, ASPH, WDFY2, ETNK1, FBXO11, AKAP12, NIPBL, ERP44, PTMA, KIF5B, NFAT5, FAM13A, PABPC1, ELL2, PRRC2C, PDE4D,
SRRM2, TAF1, KDM2A, TPT1

Gene list: Sulfatinib_NCI-H596
Sulfatinib perturbation in NCI-H596 cell line (Tahoe Therapeutics)
